Gene set: TRIM33_KD_GDS4071_449_human_HMEC-TR mammary epithelial cell line
Species: Homo sapiens
Database: Harmonizome dataset GEO Signatures of Differentially Expressed Genes for Gene Perturbations
Study: GDS4071
Link: http://www.ncbi.nlm.nih.gov/geo/query/acc.cgi?acc=GDS4071
Set type: gene perturbation
Association: gene-gene associations by differential expression of gene A following perturbation of gene B
Measurement: gene expression by microarray

Increased expression (223):
LOC101927870, PAF1, DNAI3, TVP23A, LINC01088, SRR, RNF182, PRDM12, PDPK1, TENM3, KL, SLC25A51, SIVA1, FLJ35700, RNF217-AS1, ADAMTS9-AS1, BPY2, MT1X, ASPSCR1, MLLT10, EXO1, KRT76, MEIG1, GPR156, KLF6,
EIF1AY, LINC01193, GNAZ, SLC25A31, IER5L, LIN28A, PLA2G2E, ARHGEF25, GUSBP5, TMPRSS11B, SCGB1D1, NCOA6, IGSF6, LOC101928565, CCND3, GPRC6A, KIT, LYZL4, SENP6, PCDHB12, ZNF589, SIRPD, MGC27382, LOC101929741, ZNF680,
LOC286254, FZD5, CDNF, MYO3B, LINC01432, N4BP2L2, TSHZ3, HRH3, LILRA3, DDB1, GDPD5, SCAND1, ORM1, TMC4, ANKRD10, LINC00555, TSPAN8, TOPORS, WBP4, MED22, RERG, GNG10, PLVAP, METTL21C, LOC100506016,
AVL9, CDK5, SLC16A5, AQP7, FLJ12825, PPP1R7, MRPS14, LINC00462, YTHDF3-DT, TUBGCP3, DNM3OS, NUFIP1, WNK1, HINT1, MMRN1, CTRB2, USP21, RNASE2, SMIM20, GC, CLCA3P, KRTAP19-3, UBE2A, CCDC9, FANCC,
LOC101928767, SHD, MYBL2, CYP7A1, RPL34, RASGRP1, UBE2E2-DT, LOC728868, SF3B2, OPRPN, KBTBD12, MAGEA8, OSBPL2, PRG4, PHF21A, TUBG1, RREB1, SYNGR2, LOC100129603, TSPAN10, SEPTIN7P9, TATDN1, HYAL6P, CIRSR, STAMBPL1,
FAM24A, BLOC1S1, CBY3, CALHM2, LOC101927081, PIH1D1, SFMBT2, STX10, MT-CO1, TNK2-AS1, MROCKI, GPHN, DCAF7, NUP62CL, DMBX1, LOC101928298, LOC101927438, WEE2-AS1, ACTA1, SEH1L, MMP9, MMADHC, LOC101928001, VTN, ADARB1,
IGFBP2, FIBP, PIK3R5, AP2S1, NACA2, LOC101927843, UBXN4, LOC57399, DMAC1, SLC30A10, DAOA-AS1, PRINS, ODAD4, ZNF513, FLJ41455, C3orf85, CDR2, ZNF876P, SDCCAG8, TAS2R10, PTK7, AKR1C2, CUL4B, TTTY12, LOC157273,
CDC42SE1, FBLN7, KRTAP19-1, SRD5A3-AS1, GS1-600G8.3, BID, USP15, XPO7, FRRS1, NFXL1, PRRX1, ANO3, ZFAS1, MEST, MIB2, TPH2, SI, MTUS2, MT2A, ITPRIPL1, DLC1, PLA2G2D, TUSC1, FZD2, OTOGL,
OLFML3, LINC00879, PHLDA3, ZNF831, RHO, PHF2P1, BRF2, THRAP3, ACOT13, ABCD2, DCDC2, OIT3, LUM, LOC100506258, GALNTL6, PIP4K2B, MB21D2, LOC400541, LRRC63, DNM1P46, TSGA13, HPDL, MAP3K15

Decreased expression (258):
FAM185A, RBM12B, LOC100506083, SGCZ, LOC101929586, LOC101929517, TMEM71, OR8B8, ADAM15, GPR176, AHCTF1, MIOS, NUDT19, SRRM3, KRTAP4-2, RPTN, PP2D1, SLC6A5, LOC340357, BTNL8, ACOT6, DUBR, LHCGR, HID1, PAXIP1-AS2,
EMILIN1, WIF1, UHMK1, PI3, IL12B, BABAM2-AS1, CDRT15L2, GAFA3, LOC101927636, OTUD4, CSNK1A1P1, OSTM1, GJB6, METTL2B, TIMCC, RING1, MCTS1, OR2B3, GCSAML-AS1, PIWIL1, SPOCK2, FA2H, LOC388820, BTBD8, KRTAP7-1,
SLC6A14, HARS2, DUSP15, KRT16, PSMG2, PRX, MPST, CUL4A, OR5J2, LINC00494, TTLL2, GON4L, MAPT, LINC01116, SNRPD3, NBPF3, CEP57, IVL, LRG1, GRM3, ANKRD18A, ZBED1, ZNF596, LOC101928020, MNDA,
POPDC1-AS1, CSNK1A1, SPRR1A, BBOX1, CDCA3, GRID2, CNGA1, ZFPM2, SEPHS1, INPP4B, THSD7B, LINC00954, LIFR-AS1, PPBP, CCDC24, NKX6-2, UGP2, ZFP30, ZNF704, ELMOD1, DAB1-AS1, CYP2A7P1, RMND5A, LOC93463, DISP2,
ALDH3A1, LOC440173, LOC441124, THUMPD3, DEFB123, S100A2, S100A7, TACR3, CDCP1, AGPAT2, EXOSC3, SERTM1, COQ5, CCDC110, NOL4, MCF2L2, KCNK13, AQP2, POPDC2, CRYAA, SPRTN, IGLC1, GAS2, SYCP2, YIF1A,
LOC152274, SVIP, NID2, CHODL, WFDC21P, LOC101929241, ASB15, LOC401176, LMTK1, FAM13A-AS1, ELOCP28, PIGY, TTC9, SLC14A2, SIM2, GABRP, ABCB7, CBFA2T3, PRR19, MNX1-AS1, SHISA6, LBH, ENO2, LINC00485, RAB39B,
LTN1, ACAT1, HMGN2P46, CLEC3B, FBXO10, RBM23, CDCA5, TRIM45, SCN3B, FLJ31104, TYMP, MAD2L1, SLC15A3, MTMR4, ALDH5A1, STEAP2, SPNS3, LINC00314, PXMP2, MAP6D1, HENMT1, TRIM58, CYP4F30P, TXLNG, LOC101926996,
TNNI3K, KLHDC9, ICA1L, DRC12, GLOD5, LOC101927735, CCT4, ZNF789, CEACAM6, GAS5, LOC101928449, TTC29, WFDC5, MAP10, FLT4, ASXL2, NCAM2, BRPF3, SPZ1, PLA2G15, LILRA4, SELENOM, SPINK7, CCDC102A, LOC101927948,
ANKMY1, PSME1, TNRC6C, CD69, CCSER1, IQUB, SERPINB4, RPN1, MIR4296, LOC100130357, LINC00558, CD9, VSTM2A-OT1, LOC284263, SLC5A4, LOC101929526, COQ4, CCL27, MELK, TNFSF10, LILRA2, SNX15, LOC100506538, HSPA5, CDK5RAP2,
ASB2, KCNAB3, HSD17B2, XGY2, EDA2R, WTIP, ZNF750, LOC101929454, MMP10, TAPBP, SELE, CCL17, PPM1J, ALDH1A1, USP34, MLNR, ATP6V0E2-AS1, LHX8, CRACD, RAC1, ZNF90, KRT14, IL26, LMCD1, MAGEB18,
CLVS2, SLC43A3, LENEP, OR2F2, GRAMD1B, LINC00645, LOC284950, LOC101926975
